Organism: Homo sapiens
Source: Enrichr library LINCS L1000 Chem Pert
Set type: genes differentially expressed after treatment with a drug or compound
Resource: https://clue.io/

Up-regulated or higher (56):
AAGAB, AASS, ACAA2, ACD, ADCY9, ANK1, ARHGEF15, ARID5B, ASPH, ATOSB, BNC2, C12orf43, C6orf62, CACNB2, CAPRIN1, CCDC144A, CDH3, COPZ1, CRY2, DDX27, DDX4, DECR2, DGCR6L, DKFZP434A062, DTL,
DTNA, ETF1, GATA1, GNG5, HAVCR1, HUS1, ICAM3, KAT7, KHDRBS3, LIMCH1, LSM14A, MRM2, MVP, NPRL3, NR4A3, NRF1, PECR, PMM2, POLD4, PTK2B, RASGRP2, RELB, RTN3, SHTN1, SYNGR3,
TBC1D1, TCF21, TRPM3, VAV3, WT1, XPNPEP1

Down-regulated or lower (48):
- ACTL7B (actin like 7B)
- AHNAK (AHNAK nucleoprotein)
- ARHGAP25 (Rho GTPase activating protein 25)
- ARHGEF7 (Rho guanine nucleotide exchange factor 7)
- ARL4C (ARF like GTPase 4C)
- ARPP19 (cAMP regulated phosphoprotein 19)
- ATOX1 (antioxidant 1 copper chaperone)
- ATP5MJ (ATP synthase membrane subunit j)
- AURKA (aurora kinase A)
- BABAM2 (BRISC and BRCA1 A complex member 2)
- BGN (biglycan)
- CACTIN (cactin, spliceosome C complex subunit)
- CALU (calumenin)
- CASP10 (caspase 10)
- CD7 (CD7 molecule)
- CDV3 (CDV3 homolog)
- CES2 (carboxylesterase 2)
- CIB2 (calcium and integrin binding family member 2)
- CPS1-IT1 (CPS1 intronic transcript 1)
- CREBBP (CREB binding lysine acetyltransferase)
- CYP2A6 (cytochrome P450 family 2 subfamily A member 6)
- DET1 (DET1 partner of COP1 E3 ubiquitin ligase)
- DSC3 (desmocollin 3)
- EBAG9 (estrogen receptor binding site associated antigen 9)
- EEF1D (eukaryotic translation elongation factor 1 delta)
- EHD1 (EH domain containing 1)
- EIF1AX (eukaryotic translation initiation factor 1A X-linked)
- EPB41L2 (erythrocyte membrane protein band 4.1 like 2)
- FDPS (farnesyl diphosphate synthase)
- GABRA4 (gamma-aminobutyric acid type A receptor subunit alpha4)
- GARRE1 (granule associated Rac and RHOG effector 1)
- GCAT (glycine C-acetyltransferase)
- GINS1 (GINS complex subunit 1)
- GZMK (granzyme K)
- H4C4 (H4 clustered histone 4)
- IDH2 (isocitrate dehydrogenase (NADP(+)) 2)
- ITGB5 (integrin subunit beta 5)
- LSR (lipolysis stimulated lipoprotein receptor)
- NOP14-AS1 (NOP14 antisense RNA 1)
- NOS3 (nitric oxide synthase 3)
- NUP133 (nucleoporin 133)
- PLEKHH3 (pleckstrin homology, MyTH4 and FERM domain containing H3)
- PPP2R5D (protein phosphatase 2 regulatory subunit B'delta)
- PTPRJ (protein tyrosine phosphatase receptor type J)
- PUM2 (pumilio RNA binding family member 2)
- SPEN (spen family transcriptional repressor)
- ZSCAN18 (zinc finger and SCAN domain containing 18)
- ZSCAN2 (zinc finger and SCAN domain containing 2)

Gene list: CPC006 HT29 24H-BRD-K68548958-20.0
